# trichostatin A-5209

Organism: Homo sapiens
Source: Harmonizome dataset CMAP Signatures of Differentially Expressed Genes for Small Molecules
Set type: small molecule perturbation
Association: gene-small molecule associations by differential expression of gene following small molecule perturbation
Measurement: gene expression by microarray

Increased expression (98):
OTULINL, SLC17A7, CLGN, MVP, RASGRP2, KIF5C, PLLP, NXN, SYNE3, ZCCHC24, WIPI1, ZNF10, ETV5, SFXN3, TTC33, ZBTB18, JAG1, ST3GAL5, KIAA0513, RAB29, NME5, BMP7, GRAMD1C, GRK5, RAI2,
DIXDC1, SELENOP, RUNDC3B, EFNA3, EFNB3, RGS2, PAIP2B, SERPINB9, SH3GL3, AHNAK2, RALGPS1, CCNG2, HEY1, RGCC, ACSBG1, DNAJC6, MAPRE2, CEP112, GLRX, FKBP1B, CYLD, ELOVL4, CDKN1C, NES, EMP1,
FYN, SIRT4, CXCR4, SORBS1, ZNF204P, ITPR1, PBXIP1, WDR19, CSRP2, LIMA1, DHRS2, ADM, ANG, DPYSL4, MAP1B, TNIK, DLX2, ZDHHC11, TRAFD1, TBXA2R, RNASE4, DNAJC12, HSPA2, BEX4, PDE4DIP,
STXBP1, PRPH, PADI3, MLF1, RGL1, FSCN1, CDKN2D, EGR1, STARD5, ALDOC, SLC1A1, PIK3CD, CORO1A, SERPINI1, MMD, RTN2, STON1, ULBP2, MXRA7, SERPINB5, ARMCX2, CAVIN1, GEM

Decreased expression (100):
ACKR3 ADGRA3 ADNP ADRA2C AEN AKAP8 AP5S1 ARMC6 ASPSCR1 BRINP3 CASD1 CBFA2T3 CCND1 CHKB COA7 COIL CTCF CTDSP1 CXCL12 DCTN4 EGR3 EOGT ESRP2 FAM30A FERMT1
FOXC1 GABPB1 GLMN GMEB1 GPR87 GTF2I HEATR3 HMGB3 INHBB IRX5 KAT6B KEAP1 KMT5A KMT5B LMNB1 LPAR2 LRFN4 LY6G5C MAP3K2 MBTD1 MCM9 MEPCE METTL1 METTL8 MPDU1
MPPED2 MSL1 MTHFS MYC NALF2 NHEJ1 NMI NPY1R NR1D2 NSMAF NUAK1 P2RY6 PCDHA6 PCNT PGGT1B PIK3R1 POGK PPCS PPP4R3A PPP4R3B RASGRP1 RBM23 SARS2 SEMA4C SFMBT1
SH2D4A SMG9 SREK1 SRSF4 STAG1 STC2 TCTN2 THOC6 TLCD3A TMEM268 TOE1 TRIB3 TRIM8 TRPS1 UBXN8 USP16 USP21 XBP1 YAP1 YJU2 ZHX2 ZIC1 ZMIZ1 ZNF573 ZNF692
